urapidil-6696
Homo sapiens, Harmonizome dataset CMAP Signatures of Differentially Expressed Genes for Small Molecules

Set type: small molecule perturbation
Association: gene-small molecule associations by differential expression of gene following small molecule perturbation
Measurement: gene expression by microarray

Increased expression (98):
- HECW1 (HECT, C2 and WW domain containing E3 ubiquitin protein ligase 1)
- RRN3P1 (RRN3 pseudogene 1)
- BATF (basic leucine zipper ATF-like transcription factor)
- FBXO2 (F-box protein 2)
- KLF12 (KLF transcription factor 12)
- MTAP (methylthioadenosine phosphorylase)
- SYMPK (symplekin scaffold protein)
- RTEL1 (regulator of telomere elongation helicase 1)
- LCOR (ligand dependent nuclear receptor corepressor)
- CLCN4 (Cl-/H+ antiporter 4)
- HIPK3 (homeodomain interacting protein kinase 3)
- ZNF219 (zinc finger protein 219)
- DNAI4 (dynein axonemal intermediate chain 4)
- CREBZF (CREB/ATF bZIP transcription factor)
- ZSCAN32 (zinc finger and SCAN domain containing 32)
- HEMK1 (HemK methyltransferase 1, mitochondrial release factors N(5)-glutamine)
- UTRN (utrophin)
- CALCA (calcitonin related polypeptide alpha)
- LIPG (lipase G, endothelial type)
- HHAT (hedgehog acyltransferase)
- RUNX1 (RUNX family transcription factor 1)
- ZBED4 (zinc finger BED-type containing 4)
- CXXC4 (CXXC finger protein 4)
- RO60 (Ro60, Y RNA binding protein)
- KITLG (KIT ligand)
- APAF1 (apoptotic peptidase activating factor 1)
- EDIL3 (EGF like and discoidin domains 3)
- BTNL3 (butyrophilin like 3)
- FGFR1 (fibroblast growth factor receptor 1)
- ADARB1 (adenosine deaminase RNA specific B1)
- IL6R (interleukin 6 receptor)
- SLC5A3 (solute carrier family 5 member 3)
- BET1L (Bet1 golgi vesicular membrane trafficking protein like)
- GABRR2 (gamma-aminobutyric acid type A receptor subunit rho2)
- ING4 (inhibitor of growth family member 4)
- EPHA1 (EPH receptor A1)
- CASP4 (caspase 4)
- GPER1 (G protein-coupled estrogen receptor 1)
- HIF1AN (hypoxia inducible factor 1 subunit alpha inhibitor)
- LAPTM5 (lysosomal protein transmembrane 5)
- APC (APC regulator of Wnt signaling pathway)
- MDM4 (MDM4 regulator of p53)
- NTF3 (neurotrophin 3)
- MEF2D (myocyte enhancer factor 2D)
- CSTF2T (cleavage stimulation factor subunit 2 tau variant)
- SLC35D1 (solute carrier family 35 member D1)
- QPCT (glutaminyl-peptide cyclotransferase)
- SKP2 (S-phase kinase associated protein 2)
- FLJ22184
- FBXO22 (F-box protein 22)
- MC3R (melanocortin 3 receptor)
- HAUS5 (HAUS augmin like complex subunit 5)
- GATA3 (GATA binding protein 3)
- ZNF589 (zinc finger protein 589)
- CTNND2 (catenin delta 2)
- RAPGEFL1 (Rap guanine nucleotide exchange factor like 1)
- HAPLN1 (hyaluronan and proteoglycan link protein 1)
- EGR1 (early growth response 1)
- HLA-DPA1 (major histocompatibility complex, class II, DP alpha 1)
- GNAQ (G protein subunit alpha q)
- GRM8 (glutamate metabotropic receptor 8)
- TAOK2 (TAO kinase 2)
- NDN (necdin, MAGE family member)
- COPE (coat protein complex I subunit epsilon)
- GGA1 (golgi associated, gamma adaptin ear containing, ARF binding protein 1)
- DLX4 (distal-less homeobox 4)
- RAB3D (RAB3D, member RAS oncogene family)
- PIP5K1A (phosphatidylinositol-4-phosphate 5-kinase type 1 alpha)
- OAS1 (2'-5'-oligoadenylate synthetase 1)
- RAB3IL1 (RAB3A interacting protein like 1)
- MUSK (muscle associated receptor tyrosine kinase)
- PAWR (pro-apoptotic WT1 regulator)
- FOXG1 (forkhead box G1)
- ARSA (arylsulfatase A)
- NLE1 (notchless homolog 1)
- PTCRA (pre T cell antigen receptor alpha)
- C1S (complement C1s)
- S100A5 (S100 calcium binding protein A5)
- HFE (homeostatic iron regulator)
- SIRPA (signal regulatory protein alpha)
- ZNF639 (zinc finger protein 639)
- ETS1 (ETS proto-oncogene 1, transcription factor)
- ZNF24 (zinc finger protein 24)
- BMP7 (bone morphogenetic protein 7)
- LRRFIP1 (LRR binding FLII interacting protein 1)
- NSD2 (nuclear receptor binding SET domain protein 2)
- AKT3 (AKT serine/threonine kinase 3)
- CISH (cytokine inducible SH2 containing protein)
- AAGAB (alpha and gamma adaptin binding protein)
- GDPD3 (glycerophosphodiester phosphodiesterase domain containing 3)
- CC2D1A (coiled-coil and C2 domain containing 1A)
- DGKE (diacylglycerol kinase epsilon)
- UPK1B (uroplakin 1B)
- TLE1 (TLE family member 1, transcriptional corepressor)
- CRB1 (crumbs cell polarity complex component 1)
- HOXC4 (homeobox C4)
- CLCN1 (chloride voltage-gated channel 1)
- GZMM (granzyme M)

Decreased expression (99):
APBB3, ARHGEF10L, ARMCX2, BEX1, BTC, C14orf93, CA11, CATSPERZ, CCDC88C, CD68, CEL, CEMIP, CEP131, CIAO3, CIDEC, CLIC3, CNTNAP1, DAGLA, DPF3, EDC4, EEIG1, ENTPD5, FAAP100, FARP2, FBRS,
FBXL7, FKBP1B, GMPR, GNAZ, GSTA3, H2AC18, HIRA, HNRNPA3P1, IER3IP1, IFT140, IL7, KCNN1, KDM8, KIAA0894, LINC00472, LRRC61, LSM14B, MAGEF1, MCC, MED22, MFSD11, MFSD6, MLYCD, MMP9, MRNIP,
MRPS18C, MYL5, NFKBIL1, NRTN, OSBP2, OSR2, PAIP2B, PICK1, PID1, PLAG1, PLCD1, PLEKHM2, POLH, PPP1R13B, PRF1, PRR15L, PRSS22, PRSS53, RNF126P1, SCN10A, SLC17A5, SLC3A1, ST3GAL5, STARD5, SYNGR3,
TAB1, TAP1, TCEAL2, TESPA1, TIAM2, TIGD6, TMEM121, TMEM212, TMEM268, TMSB15A, TNFSF9, TRAPPC13, TSC22D4, TUBA3D, USP27X, VWA1, WDR62, ZC2HC1C, ZNF215, ZNF358, ZNF492, ZNF552, ZNF816, ZSCAN2
